Organism: Homo sapiens
Source: Harmonizome dataset NIBR DRUG-seq U2OS MoA Box Gene Expression Profiles
Set type: drug perturbation
Association: gene-drug perturbation associations by differential expression of gene following drug perturbation
Measurement: gene expression by RNA-seq

Increased expression (4):
MT1E, RPL37, TMSB10, NME1

Gene list: CA-43-YM01_1uM
Dose=1uM, 2-(4-Naphthalen-1-ylsulfonylpiperazin-1-yl)quinazolin-4-amine, NPY5R antagonist targeting NPY5R (Novartis, 54086076)
Link: https://pubchem.ncbi.nlm.nih.gov/compound/54086076
